NR2C2
Homo sapiens, Harmonizome dataset LINCS L1000 CMAP CRISPR Knockout Consensus Signatures

nuclear receptor subfamily 2, group C, member 2. This gene encodes a protein that belongs to the nuclear hormone receptor family. Members of this family act as ligand-activated transcription factors and function in many biological processes such as development, cellular differentiation and homeostasis. The activated receptor/ligand complex is translocated to the nucleus where it binds to hormone response elements of target genes. The protein encoded by this gene plays a role in protecting cells from oxidative stress and damage induced by ionizing radiation. The lack of a similar gene in mouse results in growth retardation, severe spinal curvature, subfertility, premature aging, and prostatic intraepithelial neoplasia (PIN) development. Alternative splicing results in multiple transcript variants encoding different isoforms. [provided by RefSeq, Apr 2014] (NCBI Entrez Gene Database, 7182)

Link: https://ncbi.nlm.nih.gov/gene/7182
Set type: gene perturbation
Association: gene-gene associations by differential expression of gene A following perturbation of gene B
Measurement: gene expression by L1000 assay

Increased expression (250):
CA2, XIC, KRT14, KRT5, GABRP, SCGB2A1, S100A7, LTF, PLIN3, KRT6B, KRT6A, PODXL, CSTA, OXA1L, HBD, KRT17, KRT16, NFKBIE, KRT15, SERPINB5, PADI2, MUC16, FXYD3, PDZK1IP1, S100A8,
SPRR3, TFRC, GYPC, AHCY, SLC4A1, TNFAIP3, RAB4A, SFRP1, MED6, OAT, PCNA, BAMBI, IFIT3, ZNF185, HSPA2, COCH, RSL1D1, PITX1, HMGA1, AHSP, SIRPA, S100A9, KRT81, COG7, PDE4B,
ACTN1, PI3, TARBP1, BBOX1, RRAGD, H1-10, MSLN, TMEM45A, NES, CLDN8, IER5, DNAJB9, FABP7, AK4, FGF1, TLK2, KCNN4, THBS1, MPHOSPH8, EMX2, GNA15, SOX9, RGCC, CALML3, CD59,
KRT7, PCCB, SPRR1B, SCGB1D2, CA12, STXBP2, SLC5A6, CXCL12, PHACTR4, PUF60, PRKCQ, ACAT2, RGS4, FLNA, EEF1A2, GALNT3, ABLIM1, KRT23, QRSL1, HACD1, TNFSF10, DEFB1, CLDN7, MUC5B, ME2,
IFIH1, DSP, ASRGL1, RFC2, ITGA6, AQP3, ATF3, MEIS1, KRT13, DDN, IDH2, CDH3, TRAF3IP2, B3GNT2, MSMO1, TRIP6, SVIL, TPM4, BSPRY, NRGN, ETHE1, SLC7A7, MPO, TFAP2C, HSP90B2P,
CD48, SERPINB8, SPRR1A, RCAN1, TRIM29, CHEK2, COQ8A, NPHS2, IRF6, EIF2S3, CARMIL1, FAM171A1, TFDP1, CHMP1B, RHCG, FOLR1, TERT, SNRPB, P2RX4, BTG3, PDIA6, SH3YL1, LCP1, AREG, SERPINB2,
PMAIP1, BCL11A, NDC1, CLDN10, SMAD4, ADISSP, POPDC3, ADAT1, MREG, LXN, HAUS4, CUBN, PCSK1N, RYR1, SPINK2, MUC5AC, DSG3, PPP2R3A, OPTN, SLC22A4, IKBKE, FOS, EYA2, GDI2, ELF5,
PLAUR, RARRES1, HBEGF, NHERF1, SLC6A8, ZMAT3, IL2RG, UMOD, LY6D, PPP1R15A, LAPTM5, IL15RA, CDC42EP4, H2AC6, SLC25A37, INAVA, RFTN1, MYBL2, SLC2A3, PPID, H2BC5, ACTA2, BLTP2, TDRD7, BOP1,
MYO1C, CD58, HSPB1, SPRY4, ZNF331, CRYAB, EIF3I, VLDLR, LAMC2, EEF1D, SPHK1, NR1H2, ATP5F1C, SLC22A8, SLC16A1, HSD11B2, DNAJC7, BID, MKNK2, SLC17A5, CRK, MME, LYN, NFKB1, CPOX,
ATP6V1H, TNNC1, MTPAP, LAMB3, BEX4, MSL1, HPRT1, DGKZ, KCTD12, DHTKD1, ADM, SSR4, CEACAM1, LAMP3, FOXN3, EIF2D, IMPDH2, PROM1, COX7A2L, HSF1, PRMT5, P2RY2, RPP38, RIPK2, RPP40

Decreased expression (248):
RPS4Y1, PCP4, DCLK1, DHRS2, IKZF1, TNS3, EIF1AY, STK39, CASP10, TGFBI, NMU, ALOX5, CSGALNACT1, MAOA, SELENOP, MET, CHN2, PPP1R13B, NID2, RTN1, ADIRF, KDM5D, TBC1D9, ADGRF5, COL14A1,
MGP, NRN1, COL11A1, TMSB15A, TSPAN8, AGR2, ABAT, LMO3, LPCAT1, NECTIN3, PGGHG, GNG11, SORD, GSTT1, SFTPB, SLC19A2, TARP, ADI1, HOXC6, IL1R1, SPINK1, HSPA1A, APOLD1, TMEM176B, DDAH1,
CALCA, RHOB, ADGRG2, NLGN4X, ATP5ME, MAGEA3, ARHGAP29, NKX2-1, QPCT, TRIO, VWF, DPYSL3, PPARG, FRZB, BANK1, FUCA1, LYZ, CLU, TMT1A, PLA2G2A, CDKN2A, SUSD5, PTP4A2, F13A1, SCUBE2,
BCHE, VCAM1, RHOBTB3, CTNNAL1, IGFBP5, SC5D, CRISP3, PTPRN2, ZNF432, TFF3, HSPB8, OLFM4, AMIGO2, PHACTR2, S100A4, ARG2, APLP2, CLGN, HS3ST1, XYLT1, SETBP1, SFTPA2, STON1, PTGS2, KANK2,
COBLL1, ATP8A1, CRISPLD2, FBLN1, NOTCH2NLA, TSPAN13, PSD3, SCG5, C1QB, ZBTB20, AKR1C1, CACNA2D2, CDO1, COL1A2, MEOX1, PLA2G7, SPON2, ARHGAP6, SCAF4, EPS8, S100P, CP, CAV1, PDZRN4, RGS5,
FOXA1, TOX3, MMP2, C2CD5, TMEM100, ANKRD36, RBPMS, BCAT2, RNPS1, WSB1, PDGFD, PCSK1, SLIT2, AKR1C2, ABCC3, KRAS, ZFPM2, GATA2, RNASE1, C4BPB, MTCL1, WDR19, SNX7, VAMP1, SEPTIN10,
PLPP1, PPM1B, KLK2, HSPG2, ASS1, DPY19L1, ZMIZ1, FOXF1, SRSF11, SCNN1A, CHRDL1, NPY1R, ADD1, CLEC3B, SPOCK1, TENM1, S100A11, PTPRD, IRS1, SNX1, TFPI2, OLFM1, EFHD2, NAA40, TPSAB1,
IGFBP1, RUFY3, LGR5, PHF8, CACNA1D, ALDH1A1, CTSH, RERE, CSAD, ARHGDIB, MID1, ADRA2A, TGOLN2, AOPEP, CPM, WASL, MXRA5, NAV3, GPNMB, FAM13A, COLEC12, RABGAP1L, CCL19, FUT9, ACP3,
SPAG7, BASP1, SMARCC2, SPAG16, SEMA3C, CDK19, BRD8, DHDDS, RARRES2, CPS1, CYP2B6, NELFA, LAMB1, SLC20A1, PTGIS, KIF3A, CD63, NBEA, FBXO11, MAGEA12, NEAT1, SORL1, PCCA, CEACAM6, BGN,
FBXO21, COMP, MRPS14, MAEA, TSFM, ABCC4, BNIP3, FAM110B, KIAA0232, PDE1A, SEPTIN2, GNG10, SLBP, CFTR, RACGAP1, ENPP1, LEF1, RCAN2, YEATS4, KLHDC10, HMGN3, KLHL23, MATN2
